Organism: Homo sapiens
Source: Enrichr library L1000 Kinase and GPCR Perturbations
Set type: genes differentially expressed after knockdown, knockout, mutation or overexpression of the named gene
Resource: https://clue.io/

Up-regulated or higher (300):
ABCE1, ABL2, ACKR5, ACOX3, ACTR3B, ADAMTS5, AGPAT4, AGTPBP1, AHI1, AIRIM, AKAP5, ALMS1, ALPL, AMPD3, ANAPC10, ANAPC13, ANGPT4, ANGPTL7, ANKRD26, ANKS1A, AOC4P, AP1G1, AP4S1, ARFGAP2, ARHGAP10,
ARK2N, ARPC5L, ATG3, B4GALNT1, B4GALT6, BANP, BARX2, BAZ1A, BBOF1, BEX3, BICD2, BICDL1, BNIP1, BRAF, C1GALT1, C1orf56, C2CD3, CACNG1, CALR, CAV3, CAVIN2, CCDC7, CCDC92, CCSER2, CD151,
CDC25B, CDK13, CDK18, CELSR1, CEP104, CEP164, CEP43, CEP63, CFAP74, CHKA, CHORDC1, CHUK, CMAS, CNOT9, CSF2RA, CSTA, CYB5R3, CYP19A1, CYP2R1, DCAF17, DEFB126, DET1, DLC1, DMD, DNAI7,
DNAJB14, DOCK5, DOP1A, DTNB, DUS1L, DUSP13B, EDRF1, EEF1AKMT3, EFR3B, EIF1, EIF4ENIF1, ELOA, ETNPPL, EXOC7, FAM107A, FAM86C1P, FKRP, FLII, FOXD1, FOXD2, G3BP1, GLCE, GRAMD1B, GRIN2D, H2BC11,
H2BC3, HAUS6, HCG4, HCRT, HERC2P3, HHIPL2, HOXA2, HOXA6, HS3ST3B1, HSF2, HTR7, ICAM3, IKBKB, INPP5B, INSIG1, INTS15, IRF8, JMJD6, KANK3, KBTBD11, KCNIP1, KCNJ14, KDM4D, KDSR, KLF12,
KMT2A, KRT33B, KRT34, LAG3, LARP1, LARP4B, LDHC, LETM1, LGI1, LHCGR, LIG3, LMO1, LPAR1, LRRC3, LSM7, MAGEB1, MAGEB3, MALT1, MAML3, MARK4, MBD1, MCM3AP-AS1, MFAP3L, MICALL2, MLYCD,
MMS19, MPRIP, MRPS18C, MS4A1, MS4A3, MSH3, MTMR8, NAA40, NAT2, NEUROD2, NIN, NLE1, NME5, NOP14-AS1, NRG1, NSMCE4A, NTNG1, NUP153, NUS1P3, OAZ1, OPRPN, OR12D2, PALB2, PATJ, PATZ1,
PAXBP1, PCDHA2, PCDHGA3, PDCD6IP, PDE10A, PEX1, PF4V1, PHC3, PHF14, PHF21A, PHF8, PHLDA1, PI15, PIAS3, PIH1D1, PILRB, PLAA, PLEKHA6, PLK2, POU3F1, POU4F2, PPARD, PPIA, PPP2R5D, PPP3CB,
PQBP1, PRELID3A, PRL, PRM1, PSCA, PSG7, PSMD10, PUS7L, PYGO1, QSER1, QTMAN, RABAC1, RANBP2, RAP2A, RAPSN, RASSF4, RBL1, RBMS3, RHOC, RIF1, RNF126P1, RNF2, RPAP1, RPL13A, RPL18,
RPL24, RPL6, RPLP2, RPS19, S1PR1, SARDH, SBNO1, SBSPON, SCN8A, SCRG1, SEC16A, SEC24B, SEMA3D, SEPHS1, SGCB, SH2B2, SHMT1, SIK2, SLITRK2, SLITRK3, SMG6, SNX3, SORBS2, SPAG11A, SPAG11B,
SPAST, SPATA6, SRD5A1, SRM, SRP72, SRRM1, SSH3, SSX5, STAB2, STRADA, SUV39H1, SUV39H2, TBC1D19, TBX19, TBX4, TCAF1, TEX28, TMA16, TMEFF1, TMEM131L, TNNT2, TRAPPC2L, TRIM33, TSR1, TUB,
TUBGCP3, UBXN1, UGGT2, VGLL3, WDR25, WDR41, XPC, XPO6, YY1AP1, ZBTB44, ZCCHC4, ZMYM3, ZMYM4, ZNF10, ZNF180, ZNF234, ZNF276, ZNF280D, ZNF442, ZNF492, ZNF518A, ZNF669, ZNF778, ZNF783, ZP2

Down-regulated or lower (300):
ABCA1, ABCC8, ABO, ABT1, ACOT7, ADGRD2, ADM, ADRB2, AIPL1, ALDH3B2, ALG8, ALOXE3, AMIGO2, ANKFY1, APBA1, APOL5, ARFRP1, ARL5A, ASIC4, ATP2A3, ATP6V1F, AVPR2, BAAT, BCL2, BET1L,
BMP8A, BNC2, C1orf159, C2, C3orf36, CACNB4, CALB1, CAMKV, CAPN2, CARD14, CASR, CATSPERB, CAVIN1, CBLIF, CCDC70, CCKAR, CD63, CD93, CDC42EP4, CDK5, CDS2, CEBPB, CEND1, CHRD, CIAO2B,
CIRSR, CNGB1, CORO2A, CORO7, CPA1, CRABP1, CRYGA, CSNK1G1, CSRP1, CT62, CYTH3, DDX47, DENND1B, DFFB, DHDDS, DNAJC22, DOHH, DOK2, DOK3, DPP4, DRD1, DRD2, DTX3, DUX1, EDA,
EFCAB14, EFR3A, EIF2AK2, EPAS1, EPHB6, ESS2, ETV6, EVI2A, EXOC6B, FABP2, FARSA, FBXO28, FGD6, FGF4, FLJ20712, FOXP3, FOXRED2, FRMD4B, FUT5, GABRA1, GABRA4, GADD45GIP1, GHSR, GJA8, GLE1,
GP1BB, GPR45, GRIA1, GRIK4, GUCA1B, HAL, HIF1A, HLA-DQB1, HLA-DQB2, HMHB1, HOXD13, HOXD3, HP1BP3, HSPA12A, HSPB6, HTR1A, HTR1D, HTR2C, ICMT, IGF2-AS, IL10RA, IL18RAP, IL5RA, IQCC, ISYNA1,
JPH3, KCNA2, KCNC2, KCNE2, KCNH4, KCNJ4, KCNMB2, KCNQ1DN, KCNQ4, KCNS1, KPNA1, KRT8, KYAT1, LBX1, LDB3, LGALS13, LILRB3, LMTK2, LOC100128640, LOC100507630, LOC254896, LONRF3, LRRN3, LTA, MAP3K10,
MAP4K2, MAPK11, MAPKAPK5-AS1, MARF1, MARK2, MED18, MLN, MMP25, MPC2, MPDU1, MR1, MRPL22, MRPS18A, MSRA, MTHFR, MYCNOS, MYH9, NCLN, NDUFA13, NDUFA9, NECTIN1, NEUROD6, NPHP4, NPTX2, NRP1,
NSG2, OAS3, OAZ3, ODR4, OR11A1, OR2S2, OR3A1, OTOF, P2RX6, PARP11, PAX8, PCDHB1, PCDHB12, PCDHGA8, PDC, PDGFB, PELO, PER2, PFDN6, PGC, PGPEP1, PHF11, PHF24, PIK3R2, PLA2G3,
PLAUR, PLCL1, PLEKHA5, PLEKHM2, PLXNA2, PLXNB3, PML, POFUT1, PPFIA2, PRDM8, PRPF31, PRRG3, PRRG4, PRX, PSMD2, PTPRN, PTPRS, PXN, QPCTL, RAB26, RAPGEF3, RBL2, RBM38, REM1, RERE,
RFPL2, RGR, RHBG, RMDN3, RND3, ROBO4, RPAIN, RPS6KA6, RTL10, SARS1, SDC1, SEMA6B, SERGEF, SFTPD, SGK2, SIGLEC7, SIX5, SLC17A4, SLC18A3, SLC19A1, SLC19A4P, SLC1A6, SLC30A10, SLC38A1, SLC66A1,
SLC6A11, SLC7A5, SLC9A3, SMAD1, SNPH, SNRK, SNRNP35, SNTB2, SNX13, SORBS1, SOX18, SOX2, SP1, SPTLC1, SSX7, STARD5, TACO1, TCOF1, TCP10L, TIMP1, TIMP3, TMCO1, TMEM35A, TMEM51, TNFRSF21,
TNR, TOP3B, TPPP3, TPSD1, TRANK1, TRIM15, TRIM27, TUSC2, UBASH3A, UBE2M, UCN, VIM, WDR55, WSCD2, YBX2, ZBTB7B, ZFP36L2, ZMAT5, ZNF136, ZNF223, ZNF286A, ZNF665, ZNF787, ZNF804A, ZNRF4

Gene list: NRBP2 knockdown 96h HCC515
